# LRRC41

Organism: Homo sapiens
Source: Harmonizome dataset CM4AI KOLF21J CRISPRi Gene Perturbation Atlas
Set type: gene perturbation
Association: gene-gene perturbation associations by differential expression of gene A following perturbation of gene B
Measurement: gene expression by RNA-seq

leucine rich repeat containing 41.  (NCBI Entrez Gene Database, 10489)

Increased expression (212):
CFAP74, TIRAP, SOX18, GLYAT, ECEL1, RRAD, AZGP1, ADTRP, OSR2, SKOR1, PCDHB8, RAX, TRIM15, MYBPHL, NYAP2, SLC6A1, CARD18, SLC5A9, SCGN, SLC26A1, CX3CL1, HCRTR1, WT1, PAX6, ABCF3,
BIRC3, HGD, ZNF556, OR2AJ1, ZNF324B, CCDC38, TCP11, SPINK14, MISP, GFI1, UNC45B, SP7, SLC22A13, FETUB, TNC, RSPO1, ADH1A, GABRA4, MFAP5, C19orf67, GPR26, HBZ, PLEKHG7, PRRT1B, CYP21A2,
MYH7, BNC1, ACER1, RHCE, SRGN, C20orf202, OR51M1, MAGIX, ZNF726, GNGT2, TUT7, H3C13, C20orf204, NFILZ, H1-8, CFAP141, PCARE, TENT5B, GATD3, H3-5, ABCA9, MLANA, NDP, OR2AT4, UQCC3,
ANXA13, OR9H1, TEX101, MAP1LC3C, MTNR1B, DNMT3L, HBA2, CACNA1S, TPTE, HSPB6, MS4A5, LGSN, LRRC70, UTS2, CCR3, FAM186A, FAS, PRRT1, ESR1, SLC22A10, HS3ST6, TCP11X2, APOC4, CBX8, ODF4,
IL19, P2RX6, FBXO47, TMPRSS4, FAM177B, LRRIQ3, GCOM1, C17orf107, PCDHGB2, FNDC1, CLIC5, CNPY1, GP5, AQP7, CLRN1, CFAP47, AMN, GPR149, ESPNL, TM4SF19, WNT10B, ETV3L, C10orf105, LRRN4, TRIML1,
POU4F1, RASA1, RBBP8NL, SIGLEC15, NR5A1, INCA1, ADGRD1, IDI2, SLC38A3, LHX5, CDH22, CCDC152, CYBB, DMRTC1, RNASE6, NPR3, RHOV, LRRC38, PSD2, PSMA8, PITX2, TCF19, SYNRG, ADRA1B, ANGPTL6,
TGM3, SLX1B, CCDC83, ROM1, CYP4A22, PDCD1, HLA-DPA1, RSPH1, ABCA10, ATP1A4, EPX, ITIH6, AMER3, GAD2, RTP2, ADAM29, XCR1, NPC2, ARRDC2, NRIP2, SP1, SGO2, ZNF16, HSPD1, REDIC1,
SPATS2, MCRIP2, ZNF598, EMC4, KNSTRN, NDUFS8, SPECC1, ARG2, ZNF24, INO80E, KRI1, TMEM151B, LRRC20, SCN8A, MB21D2, SLC25A4, ZSCAN10, SFT2D3, SCTR, GTF2F2, ZNF692, ENPP4, ADRA2C, TTBK2, PPP1R37,
BCDIN3D, VAV2, TRAPPC13, ERCC2, RBL1, BPGM, CACTIN, SHMT2, POLR2M, DSC2, STX7, CD200

Decreased expression (102):
NKTR, MAPK8IP2, PTX3, LAMP5, NOS3, SLC5A5, NOTO, PTMS, ERVW-1, COG5, GABRD, BLNK, TRAM1L1, UQCRH, CLEC19A, COL15A1, IDUA, BSN, ZNF792, CHRNA10, FGF8, TNFSF13, CDC45, OR10A2, ATP6V1C1,
ZPLD1, CNTN3, UBE2D1, ARHGAP20, SPATA9, INTS10, CPXM1, GRAMD2A, TENT5D, FECH, C17orf114, CIMIP7, LRRC23, RAD9B, TRHR, PRDM5, PCDH17, OPRK1, DCAF8, SPATS1, HSD17B2, DRD3, ESS2, DIPK1A, RASGRP3,
LIME1, IQCN, SNPH, PDCD6IP, MAX, EFCAB6, WWP2, MEX3A, FADS2, NEB, CYP3A7, VPS41, TDRKH, SLC25A51, SPAST, JMJD1C, NME6, DDT, IFI30, SLC35C1, ACSS2, PLEKHA3, FSAF1, BAG4, GPATCH4,
COL5A1, CEP57, PCSK4, CLTA, STPG4, SLC7A14, COG8, ESF1, KANK1, ZNF429, ST3GAL5, PFKFB4, WDR74, CRLF3, TICRR, ZFP28, NBDY, CCPG1, NUP58, DENND2C, SKAP1, METTL24, SLAIN1, CHRM5, SH2B1,
DPP9, CHML
